nalidixic acid-2336
Homo sapiens, Harmonizome dataset CMAP Signatures of Differentially Expressed Genes for Small Molecules

Set type: small molecule perturbation
Association: gene-small molecule associations by differential expression of gene following small molecule perturbation
Measurement: gene expression by microarray

Increased expression (98):
AP1S1, APOBEC3C, APOM, ARHGAP44, ATP11A, AVL9, B9D2, BMAL1, BMP7, CAMK2B, CAMSAP1, CAND2, CAP2, CCDC57, CCND1, CFAP69, CHST8, COQ7, CREB1, CRK, CYP20A1, CYP2A6, CYP4F8, CYSLTR2, DNAJB12,
DZANK1, ELL2, EML2, GABRB2, GBA1LP, GK, GNS, GOSR2, GPSM3, HAMP, HDAC11, HOXB6, IL22, IL27RA, IL6R, IRX5, KDM4B, KDM7A, KLF11, LIMD2, LINC00597, LRCH4, MAP2K2, MAP4, MAX,
MBTPS2, MECP2, MFAP3, MON2, MR1, MVK, NCALD, NCOA3, NEMP1, NUMB, ONECUT1, ORAI2, PAQR6, PCM1, PDLIM5, PI4KB, PLCG1, PRB1, RAB11B, RABGAP1L, SALL2, SCAMP5, SFI1, SLC16A6, SLC25A14,
SLC35E1, SLC35F6, SPHK2, SRD5A2, SSBP2, STC2, STEAP4, SYT13, SZT2, TCF7L2, TECPR2, TMT1A, TRAPPC2, TRD, VGF, WDR59, WFDC2, WNT6, WSB1, XPNPEP3, ZNF43, ZNF510, ZNF783

Decreased expression (100):
ZNF552 SSBP3 ACAD10 TUBGCP5 DIP2A ASH1L ADAM15 RNF19A CX3CR1 SPIDR STAG3 DBF4B DGAT1 PPDPF MILR1 RECQL4 PAFAH1B2 NHEJ1 FBXL6 MAP3K20 IRF2 METTL2B ZHX2 SHPK BAHD1
ATP8B2 FBXW7 PROSER1 ANXA2P2 EDAR LUZP1 ZNF324 AVPI1 TLN1 PDE6C RETN DHX35 NIPAL2 TBXAS1 ZDHHC18 MNS1 PDZD7 B4GALT2 NAG18 CCDC25 NT5M RAB3A ALPK1 VILL GALNT6
ALG12 POLM CLEC16A C11orf68 E4F1 SMR3A GLTP NAA80 ATP6V0E2 CHMP7 NCS1 FBXO46 SPATA2L EXD3 TSPAN13 ANKZF1 GNL3LP1 CLCN6 GMEB1 AAAS LAX1 LOC729164 LIMA1 MAGEF1 TMEM212
CPTP ZNHIT2 URM1 PTPN4 ITPKB STIMATE FKBPL TMC7 NTSR1 FLJ21369 DHRS11 UNC119 ZBTB5 CCDC85C FANCC TEDC2 KCNMB3 EDC3 CLEC7A XAB2 TRAF6 TMEM158 SHARPIN MED15 TIGD6
